# K562_SGI-1776 free base_1µM_24h

Organism: Homo sapiens
Source: Harmonizome dataset Sci-Plex Drug Perturbation Signatures
Set type: drug perturbation
Association: gene-drug perturbation associations by differential expression of gene following drug perturbation
Measurement: gene expression by RNA-seq

SGI-1776 free base 1µM perturbation in K562 cell line at 24h timepoint (Sci-Plex)

Increased expression (500):
ZEB2, RERE, PIK3CB, ADGRB3, ARID1B, CHD4, HBG1, IMMP2L, DLG1, SFMBT2, ATXN2, SBNO1, CNOT4, FLT1, THOC2, PHF21A, DYRK1A, EIF4G3, VPS72, WWOX, ACACA, CNST, SRRM1, RPL28, GAPDH,
FNBP1, USP54, RAPGEF1, ORAI2, MCAM, MTDH, KAZN, KRT18, PLD3, NEBL, NR6A1, PTBP2, RICTOR, SRPK2, SF3B2, BCAS3, NRF1, TLK1, ARL15, RORA, SCFD1, PTP4A2, MED13L, UBE2H, NAP1L1,
CLYBL, PPP1R9B, PARN, ASXL2, LOC112694756, NSD2, ACTG1, GALK2, RPL35, ZNRF1, DOCK8, AKAP12, CENPF, PTPN7, BSDC1, NDUFS1, NPEPPS, HERC2, TTC17, PPP1R12A, DCAF5, EIF5B, LRPPRC, PMEPA1, CCAR1,
MAGI3, KAT6B, PPP1R12B, RAB5A, TMEM131, UBE3C, ROBO2, REPS1, IARS1, IPO9, PKN2, CHST11, DNM2, PHLPP1, PCCA, DCHS2, UBAP2, EIF2A, KATNA1, PDE4A, P2RX1, ZDHHC14, ZFR, FCHSD2, PHIP,
SRRM2, SSR1, INTS4, ALDH1A1, NUCB1, TPM3, PRKCA, MTHFR, UQCC1, RBM20, PPP1R16B, RPL8, PTK2, EHMT1, MKI67, AVL9, DNAJC3, JAK1, HYCC1, COMT, TAX1BP1, RALY, RARS1, SORBS1, LYPLA1,
TRAPPC8, HMGA1, SCD, GALNT2, LAPTM4B, SUPV3L1, SAE1, IGF2BP3, PRKD2, NETO2, ZNF804B, RRBP1, ALDH3A1, STIM1, ZFAND6, LRCH1, FLNC, ZYG11B, HAT1, SERGEF, TRAP1, SMIM44, DNAJC6, PIP5K1A, MEF2C,
BLTP1, DCAF7, PIGB, KLHDC10, LRP10, CREB1, PIGL, PTPN23, CAMKMT, SRSF10, POLR3A, LIMS1, MAP4K5, YME1L1, SNX8, GTPBP4, PRRC2B, R3HDM2, WNK1, GNS, GAB2, STT3B, HDAC5, NFATC2, AHCTF1,
LTBP1, RCC1, MAP4K4, RPL37, XXYLT1, ADAMTSL4, NUP160, CEP57, AKR1C2, RAB10, SCAMP4, SMARCC2, UBA6, PTH2R, MAP2K5, USP32, LRBA, ZFC3H1, LMBR1, USP49, CENPT, LRCH3, ACTN4, STK4, TFCP2,
METTL15, ERI1, RPL38, DNAJC10, GPR137, EIF2B3, NACC2, NCOA1, GRB10, RPS9, TMCO1, NEB, PLEC, GALNT5, ATP5F1B, CHD9, KDM3B, AGO3, ADAMTS6, PLOD3, GNB1, TPD52L1, TAGLN2, RBM5, LDLR,
CANX, USP9X, CSDE1, TTC28, UBE2E1, GTF2I, EXOC6, NFE2L2, SERINC3, URB1, SMAD2, HS3ST3A1, TRAF3, FTL, DGCR2, MCFD2, PACSIN2, RPL31, FLNA, POLR2A, RNF24, SCYL2, ATG7, IRF2BP2, SDHB,
WDR59, CREM, RPS29, UNC13D, TOP2B, SGMS1, SPTA1, UBL4A, POFUT3, TRIM28, PRP4K, AKR1B10, SEPTIN6, MAVS, LCOR, RUNX1, VMP1, RSRP1, DAAM1, TET1, SUGP2, EML4, BRIP1, AATF, BMPR2,
DOCK9, ZXDC, SIPA1L3, HIF1A, MACROD1, ITFG1, FAM222B, CUX1, KTN1, FBXL19, ZFAND3, HECTD1, CCDC85C, HUWE1, TRAK1, SCAP, TTBK2, C2CD3, ENTR1, ZNF175, DLG5, RPL37A, SCLT1, SIK2, XPO5,
TMEM117, ZCCHC7, MYBL2, PRKN, RILPL1, EZR, WDR73, FAM133B, PHKA2, PEX14, ST3GAL5, ATF6, NPC1, NAA15, MIGA2, ZDHHC8, PARP4, RABGAP1, HSPB1, NR3C1, ZNF638, PCSK6, PIK3CA, SF3A3, SMAP2,
ZNG1B, CUEDC1, RANBP2, LGALS8, RBPJ, CPSF2, BROX, HYCC2, DEPDC5, CSNK2A2, MAGT1, TUBGCP5, UPF3A, PCLAF, ARL5A, SLC9A1, TRIR, BMP2K, RHOBTB3, CNIH3, FANCD2, RPL5, NUP43, LONP1, BAZ2A,
INTS6L, GPATCH8, USP3, SLC44A5, ADCY8, ANKRD27, EDRF1, TAB3, KRT8, TTF1, TRIM38, DARS1, STK17A, TEAD1, TCERG1, SMIM7, PA2G4, ETNK1, AHI1, BDP1, SLC7A5, TET3, QRSL1, RAB1A, ZNF3,
PTCD3, PCNX4, NUDC, ZNF398, DNAJB14, COASY, MFHAS1, EXD3, THOC1, SNRNP200, MAP4, SLC12A6, GON4L, BMPR1A, PPP3CC, PGPEP1, GALNTL6, EIF4E, GATAD2A, PDXK, BCAP31, LAMP1, CLIP2, NQO1, ADAMTS14,
S100A10, PTRH2, ANKRD26, HIVEP1, TAF15, PSMC3, SNX4, MGST3, DNAH8, GCNT2, CCDC88A, RCSD1, CR1L, RPL6, SNX25, NKTR, KLHL23, PIGN, LIN52, RERG, CEBPZ, STRBP, RIPOR3, SYNRG, PXDN,
SOS2, MNAT1, CCDC138, TBCD, RB1, EIF2AK2, TEX2, STAM, NFE2L1, MAPK9, PPP1R16A, ACOT7, AGO4, GRAP2, TESK2, CHAF1A, MOB3A, LIMA1, ARID4B, NGLY1, ADAR, GATAD2B, FBL, GSTO1, SNTA1,
CEP95, ZFPM2, TTLL11, DYM, CEP89, DHX57, HNRNPM, ZBTB20, TSLIG1, WIPI2, CAPZB, ST3GAL3, BCCIP, EIF5, COLGALT1, RAP1GDS1, RRP1B, ARHGAP11B, CDK12, METAP1D, SMG7, TMEM168, EVI5, YWHAZ, NEK7,
DGKI, ANGPT1, ATOSA, CAP1, SNX29, LIMK2, SPTLC2, TBL1X, SF3B1, COPB1, LNX1, TIMM17B, GNA12, NPRL3, GUSB, KIF13A, MRPL47, MYH10, GDF15, FTO, TNFRSF10B, DCAF17, CATSPERB, MCEE, RUBCN

Decreased expression (500):
STXBP5 FGF13 MAN1A1 GBE1 TFRC ABL2 SMYD3 HSP90AA1 SLC38A1 PRRC2C ATF7IP2 RBM15 JARID2 PDIA6 SLMAP SAMSN1 COG5 ERBIN HBG2 NIBAN1 TPR TNIK DIAPH3 WSB1 CDKAL1
MEIS2 H2AC6 NVL ANKRD17 HLCS UBE2D3 CPED1 CDC42BPA RFWD3 PICALM ADD3 P4HA1 SMC4 JMJD1C PPP6R3 ATAD2B RABGAP1L CHCHD3 NUP205 KMT2C USP48 CCNI ALDH1A2 KAT6A PRAME
GART CNKSR3 MUSK NUP214 HECTD4 HSP90B1 EPB41 KMT2A ZRANB3 CFAP161 AP3B1 MPHOSPH9 KIDINS220 CEP170 NBAS KIAA1328 DNAJC8 MRPS27 HELZ PRPF40A RNF149 CA8 TNPO3 QSER1 ZC3HAV1
UBN2 ANAPC5 NUSAP1 UBE2G2 PARD3B CSE1L MED13 DSCAM GDNF GMPR EIF3H SETD2 XYLB DHDDS MAP2K1 ACTR2 GLUL PPARD PRRC2A HADHB CLASP2 VCL ILRUN BBX CNOT1
TCF12 CALU CXXC5 PPP2R2A TGFBR3 SMURF1 BLTP2 FAM120A RPL27A RAPGEF2 LRIF1 CRPPA STRN3 RCOR1 NCOA4 MCU MRPL13 UBE2D2 RNF217 ZNF609 ARHGAP18 DCAF10 FAM171A1 RAD23B TMEM209
USP34 SEC63 CREB3L2 TMEM245 CLASP1 CDCA2 FBH1 QPRT TANC2 IGF2BP2 FLVCR1 PSMA1 SMG1 SLC7A11 SCAF11 PSME4 HDAC1 NUP133 EIF4G1 COP1 SLC2A3 HP1BP3 USP42 PDCD11 KDM5B
NPLOC4 TMEM131L ARHGAP6 ST3GAL2 MBNL1 INVS CTR9 OGDH FAM193A SIK3 PIK3C2A CNTNAP2 UBE3A LARS1 MAPK1 EPS15 LRRC8B ATP6V1A AGPAT3 SLC6A6 NIPSNAP2 NDFIP1 NF1 SSH2 RAI14
MAP3K14 FBXL13 KEAP1 SMC1A TGOLN2 POTEF TBC1D22A ZNF592 MTF2 ACSS2 GIGYF2 EIF4G2 SORCS1 DPP9 GNAS MYB KIF20B KRIT1 MBOAT7 WDFY2 HNRNPU RPLP0 SLC20A1 CPEB1 RHEB
DEPDC1B EIF2AK3 SEPTIN9 ELAPOR2 HERC4 ZC3H4 RPS18 CDC37 MVD TMEM181 DNAAF9 CTSC MND1 VTA1 MARF1 PDLIM5 SUSD1 PCM1 OTUD7B GNGT1 RNF111 SLC16A1 GNPDA1 MTMR3 PRKCSH
PPP2R5A PPP2R5C ANKFY1 ANKRD10 DIDO1 PSMD2 NAV1 PSMB1 ABI1 RFX2 ATXN10 MIER1 CDC73 CFAP20DC QSOX1 CCNY MON2 ZNF789 UBE2K SEC24B PRPF38A NAA50 RPS7 FGD6 DYNC1H1
TCF7L2 MMS22L TAF1 PRC1 SEL1L3 TENM1 MIPOL1 RSF1 KYAT1 IQCB1 LCLAT1 ARID1A SLC20A2 RIC8B NUP107 CENPE SCFD2 ST7L WDR7 QKI NOP58 RBM6 RHAG CEP128 HMMR
GAPVD1 PPP1R8 CDYL GK5 CARD11 CBL PSMC2 CLIP1 TOMM70 SUPT6H ARHGAP35 OSBPL3 TIMM44 DCTN2 SREBF2 IMMP1L APLP2 CALR TIAM2 WASF2 HSPG2 ITCH ARFGEF1 CENPK MAML2
ITGB1 ACBD3 ZRANB2 NARS2 NCAPG2 ELOVL5 UTP20 TNRC18 SERF2 SFPQ CELF1 MICAL3 CBFA2T3 USP15 ERP44 NCAPD2 ZNF346 WAPL HCFC1 SLC35F5 PRKCI FNBP4 FKBP5 TPP2 UIMC1
DSTYK CYP20A1 PHACTR1 CDK5RAP2 GLO1 SELENOI PHKB FDFT1 BCLAF1 TESC OPHN1 FRS2 MRPL20 LDAH TAOK1 BCAT2 JUND UBE2G1 TRAPPC11 ZNF236 DNAJB6 SMCHD1 DDIT4 ELP4 GSK3B
FANCA ANKRD28 DPY19L1 SECISBP2L SELENOF KIAA1586 AFG2A CPSF3 GOLM2 CELF2 ARHGAP5 SETD5 KPNA6 PTGES3 NPM1 NDUFV1 ANKS6 SLC3A2 FBXO5 CNTRL RBM4 FOXP1 CLSPN TUBB RLF
FAM3C PARK7 GFM1 THUMPD2 CUL2 RBBP6 ARHGEF11 RDX HDLBP RAP1B SLC25A17 ARIH2 ABCF1 NCAM2 TASP1 MTMR14 ANAPC1 USP47 ASCC1 KIAA0232 G3BP1 TBPL1 HIC2 OXR1 SET
METTL8 ENKUR BCL2L1 PSMD1 ANP32B SPG11 KIAA0319L ZNF706 ARHGAP12 POLE PRMT2 OSBPL8 CTBP2 RINT1 DNAH14 LATS1 KPNA4 MCM6 H3-3B ITFG2 SAMD8 GTF2IRD1 SKA2 SLC39A11 ZC3H15
STAT5B SLC7A1 DMXL2 ITPK1 LIAS RAB3GAP2 NDUFS8 KDELR1 CDC45 AARS1 PANK3 ALDOC CCT8 RANGAP1 CPSF6 PRNP VPS53 RAB11FIP1 POT1 SLC33A1 SLC23A1 MZT2B XPC RAVER1 FNIP2
USP12 RBM3 UCHL5 SEC11A ARB2A DDX46 DMWD ATG10 PPIP5K2 GCLM SETX SPG7 FARS2 DDX54 RAI1 PANK2 TXNIP GRB2 MSMO1 ANKMY2 ATAD5 TM9SF4 EIF2S2 ZMYM4 TMEM182
SERP1 SNRPG PACRGL PHF3 RBM26 APOE SNRPD2 ADTRP FAM13B CCDC14 LTBP4 MED24 INTS2 SRBD1 NAPEPLD TMBIM6 SQSTM1 SRP54 BAHD1 TNPO1 RHD DDOST SEMA4B NPHP4 SF3B3
